Organism: Homo sapiens
Source: Harmonizome dataset CMAP Signatures of Differentially Expressed Genes for Small Molecules
Set type: small molecule perturbation
Association: gene-small molecule associations by differential expression of gene following small molecule perturbation
Measurement: gene expression by microarray

Increased expression (99):
PTGES, TNPO3, EIF2AK1, PPT2, CDC42, HMOX1, QKI, CATSPERZ, ANKRD12, ARAP2, KLHL36, STC2, SQSTM1, ITGB1BP1, CSNK1G2, PRKAR1B, RAD23B, HIRA, RNF24, BIRC3, GABARAPL1, BRAP, ZNF8, NEDD4L, ACAD10,
AVL9, RBM5, PTGS2, ELF1, TNK1, MYC, TNFAIP3, E2F4, SSH3, CDKN1A, CXCL8, MED28, MAGOH, MED25, DDIT4, KRT8P12, IL11, RANGAP1, PLEKHO1, TICAM1, HSPA1A, SMG5, SEC14L2, KHSRP, PPP3R1,
ZNF444, HSPH1, AKAP17A, GPRASP3, HHEX, CSTF2T, NPY1R, OGFR, PARD3, LUC7L, DNPEP, STK3, TRMT61A, SLC39A7, LRRC61, CYP1B1, APH1A, ZNF350, HOOK1, HPS4, DNAJB4, SETD2, CHORDC1, HSPA4, UGCG,
TTLL7, INO80B, KIFC1, CTH, SPTB, APOL2, SLC38A7, HTT, LRRC37A3, LMF2, LMNB1, PIP5K1A, ACTR3B, SMC4, PSMD13, BAX, SYDE1, DDIT3, ADCY6, METTL3, ID3, PIGL, NAV3, RAB40B

Decreased expression (100):
- PGD (phosphogluconate dehydrogenase)
- PMFBP1 (polyamine modulated factor 1 binding protein 1)
- CCNL2 (cyclin L2)
- CDK5 (cyclin dependent kinase 5)
- TNFRSF12A (TNF receptor superfamily member 12A)
- YJU2 (YJU2 splicing factor homolog)
- GPX2 (glutathione peroxidase 2)
- BTD (biotinidase)
- RHOC (ras homolog family member C)
- OAS3 (2'-5'-oligoadenylate synthetase 3)
- FAM186A (family with sequence similarity 186 member A)
- EHHADH (enoyl-CoA hydratase and 3-hydroxyacyl CoA dehydrogenase)
- PDGFRL (platelet derived growth factor receptor like)
- COMMD10 (COMM domain containing 10)
- WDR5B (WD repeat domain 5B)
- SH3BGRL3 (SH3 domain binding glutamate rich protein like 3)
- MLYCD (malonyl-CoA decarboxylase)
- SAMD9 (sterile alpha motif domain containing 9)
- SLC67A1 (solute carrier family 67 member 1)
- GLTP (glycolipid transfer protein)
- GPR87 (G protein-coupled receptor 87)
- DNAJC28 (DnaJ heat shock protein family (Hsp40) member C28)
- DIXDC1 (DIX domain containing 1)
- NALF1 (NALCN channel auxiliary factor 1)
- UPK3B (uroplakin 3B)
- TTPAL (alpha tocopherol transfer protein like)
- MOB3B (MOB kinase activator 3B)
- PSMC3 (proteasome 26S subunit, ATPase 3)
- PTER (phosphotriesterase related)
- PSENEN (presenilin enhancer, gamma-secretase subunit)
- TMEM230 (transmembrane protein 230)
- EXTL2 (exostosin like glycosyltransferase 2)
- IFI6 (interferon alpha inducible protein 6)
- TNFSF15 (TNF superfamily member 15)
- C1orf159 (chromosome 1 open reading frame 159)
- SLC2A6 (solute carrier family 2 member 6)
- SCN10A (sodium voltage-gated channel alpha subunit 10)
- CLDN8 (claudin 8)
- SLC25A1 (solute carrier family 25 member 1)
- CDC37 (cell division cycle 37, HSP90 cochaperone)
- GDE1 (glycerophosphodiester phosphodiesterase 1)
- HOXA1 (homeobox A1)
- YIPF5 (Yip1 domain family member 5)
- PLD3 (phospholipase D family member 3)
- EMP2 (epithelial membrane protein 2)
- H1-10 (H1.10 linker histone)
- GMPPB (GDP-mannose pyrophosphorylase B)
- PAX6 (paired box 6)
- SECISBP2 (SECIS binding protein 2)
- USP5 (ubiquitin specific peptidase 5)
- PITPNM1 (phosphatidylinositol transfer protein membrane associated 1)
- H2AC11 (H2A clustered histone 11)
- CRIP2 (cysteine rich protein 2)
- TH (tyrosine hydroxylase)
- SLC25A28 (solute carrier family 25 member 28)
- ABT1 (activator of basal transcription 1)
- SH2D2A (SH2 domain containing 2A)
- EXOC5 (exocyst complex component 5)
- CHST10 (carbohydrate sulfotransferase 10)
- BTBD2 (BTB domain containing 2)
- TMEM183A (transmembrane protein 183A)
- POTEKP (POTE ankyrin domain family member K, pseudogene)
- LONRF3 (LON peptidase N-terminal domain and ring finger 3)
- H1-4 (H1.4 linker histone, cluster member)
- ACBD4 (acyl-CoA binding domain containing 4)
- ALG3 (ALG3 alpha-1,3- mannosyltransferase)
- PLAU (plasminogen activator, urokinase)
- AGPAT4 (1-acylglycerol-3-phosphate O-acyltransferase 4)
- DENND2B (DENN domain containing 2B)
- MAGEA6 (MAGE family member A6)
- CEP85 (centrosomal protein 85)
- TBL1XR1 (TBL1X/Y related 1)
- ZMAT3 (zinc finger matrin-type 3)
- FZD3 (frizzled class receptor 3)
- LOXL1 (lysyl oxidase like 1)
- FZD8 (frizzled class receptor 8)
- DENND5B (DENN domain containing 5B)
- NDP (norrin cystine knot growth factor NDP)
- XYLT2 (xylosyltransferase 2)
- TMCC2 (transmembrane and coiled-coil domain family 2)
- TNFSF13 (TNF superfamily member 13)
- EPHA4 (EPH receptor A4)
- PID1 (phosphotyrosine interaction domain containing 1)
- NPM3 (nucleophosmin/nucleoplasmin 3)
- SDR39U1 (short chain dehydrogenase/reductase family 39U member 1)
- KYAT1 (kynurenine aminotransferase 1)
- PSAT1 (phosphoserine aminotransferase 1)
- PRR15L (proline rich 15 like)
- DZANK1 (double zinc ribbon and ankyrin repeat domains 1)
- ZBTB25 (zinc finger and BTB domain containing 25)
- THEM6 (thioesterase superfamily member 6)
- TOP6BL (TOP6B like initiator of meiotic double strand breaks)
- APOL6 (apolipoprotein L6)
- DNAL4 (dynein axonemal light chain 4)
- DPM2 (dolichyl-phosphate mannosyltransferase subunit 2, regulatory)
- ZNF701 (zinc finger protein 701)
- ZNF137P (zinc finger protein 137, pseudogene)
- ZNF177 (zinc finger protein 177)
- ZNF665 (zinc finger protein 665)
- EGR2 (early growth response 2)

Set: STOCK1N-35696-6564
